Imiquimod (maleate)_HepG2/C3A
Homo sapiens, Harmonizome dataset Tahoe Therapeutics Tahoe 100M Perturbation Atlas

Imiquimod (maleate) perturbation in HepG2/C3A cell line (Tahoe Therapeutics)

Set type: drug perturbation
Association: gene-drug perturbation associations by differential expression of gene following drug perturbation
Measurement: gene expression by RNA-seq

Increased expression (100):
ERRFI1, ITGA2, FNDC3B, FBF1, ROBO1, AFDN, MAGI2, NEDD4L, TRIO, PARD3, HIVEP2, SAMD4A, ELL2, TRIM26, WDFY2, GPC6, MACF1, YAP1, MAML2, ZFAND3, DOCK4, MAP4K4, PICALM, AGAP1, RERE,
FLNB, TNFAIP3, JMJD1C, KIF1B, GBE1, LRRTM4, INSIG2, NRIP1, PRAG1, CCNY, RPL3, MKLN1, DST, NCKAP1, SVIL, SPTBN1, FNIP1, EPB41L2, WWC2, MRTFA, PSME4, DIAPH1, ACTR3, QKI, CDKAL1,
RBPJ, EIF4B, PEAK1, EPS8, PAFAH1B1, DLC1, GRB2, ARFGEF3, AHR, TLK1, TNS1, RAPGEF6, PHF10, PUM2, MYO1B, ANKRD10, MYH9, GMDS, PTPRM, TNIP1, CTNNA1, DTNA, HERC4, ADAM9, TM9SF3,
PLOD2, EEF1A1, MLLT10, LCOR, WNK1, ACSL3, FAT1, CEMIP2, JAK1, RPL4, UACA, USP47, FBXL17, RYBP, FHIT, ELF2, ITGB1, SCAF8, CRY1, MAP2K1, FHIP1A, HSP90AB1, RRAS2, SORBS1, RNF19A

Decreased expression (100):
IGF2, SERPINA1, TPT1, SERPINA3, APOA2, MT2A, SERPINE1, RPS6, GAPDH, FTL, RPL35A, HSPA5, ENO1, TIMP1, RPL37A, RPL34, RPS24, RPS8, RPLP1, FN1, RPS19, TMSB10, RPL12, C3, TM4SF1,
RPLP2, RPL23, MARCKS, RPL11, APOE, RPS21, RPS29, AHSG, GPC3, IGFBP1, EIF1, RPL31, RPL26, RPS12, SCD, LOC112694756, CP, RPLP0, RPL5, PEG3, GNAS, HSP90B1, RPS23, PNRC1, S100A9,
APOC1, IRF2BP2, TAX1BP1, APOA1, PABPC1, A2M, RPL36, PDIA3, RNF213, EGR1, RPL19, RPS3, RPL9, ERO1A, IFI6, LYZ, HMGA1, RPS27, TFPI, VIM, TNFSF14, CCDC146, RPL32, ACSL4, PERP,
RPS13, IFITM3, H1-0, RPS11, TPR, CTSB, RPS14, RPS27A, ZMYND8, ITPR2, IER3, KDM3A, DDIT4, DHRS3, TPM4, RBM25, CST3, RPL8, KRT18, CALR, FTH1, NCOA7, RPL38, AMBP, P4HA1
